CPC006 HA1E 24H-BRD-K41859756-10.0
Homo sapiens, Enrichr library LINCS L1000 Chem Pert

Set type: genes differentially expressed after treatment with a drug or compound
Resource: https://clue.io/

Up-regulated or higher (140):
ASPN, CD163, FMR1, OLFM1, DICER1, TAPBPL, CLEC11A, IL12A, SUGCT, DEFB126, MAPRE3, ABCD3, NCR1, BSPRY, KRT84, AP3S2, IGLV6-57, AGER, SYNRG, ZXDB, COA1, CYP1A2, DVL1, AGGF1, BBS7,
BBLN, CALCRL, ADRA1A, TCP10L3, CTSB, NRSN2, IGSF9B, PHC1, ARHGAP19, ITGB4, ZWILCH, DST, PSME2, FCGR2A, INVS, CNTN5, NPM1, NREP, SMG7-AS1, ALPG, ITGBL1, NR0B1, SULT1E1, GDF3, KLHL26,
MCOLN1, ABCC2, FAM234B, ACTL7A, BTN3A2, NRTN, RNF34, FZD7, ABHD6, GPATCH3, TBC1D1, NAP1L1, NPAS2, IL16, CYTH2, POLR2I, TG, CC2D1A, EHD2, ALOX5AP, EID1, CHIC2, COPB2, INTS9, UBE2L6,
NPAS1, COPS8, TADA3, KLHL27, MELK, DDX19A, ZC3H7B, ZKSCAN4, CALD1, CYP2E1, GPER1, NPM3, IGHM, RPN1, C21orf91, NRG1, RPAIN, CAPN1, CYTH1, AOX1, ITGA8, ANK2, ARHGEF6, DCTN5, NR0B2,
AHCYL2, HSPH1, PRMT8, LILRA2, ENSA, FUBP1, ARMC8, VAMP1, ATP9A, ITGB5, RETSAT, BTF3P11, FZD9, KAZALD1, CPOX, CCT6A, ITGB1BP2, GABRP, CDR2L, FZR1, IFRD1, COX7B, PSMA7, CDC14B, ZWINT,
TGM3, ZBTB24, CCKBR, ARID3B, VCAM1, POU5F1P4, HMGN5, PAGR1, KRT31, AURKA, APPBP2, CCNA2, IL17RC, COX7A2, IFI44L

Down-regulated or lower (208):
AASS, ABCA5, ABCA6, ABCB6, ABCG1, ACKR1, ACSBG1, ACTG1, ADAMTS7, ADCY2, ADCY3, AGA, AKR1C3, AKT1, AMDHD2, ANKRA2, ANP32E, ANXA11, AP1M2, AP3D1, APBA1, APBA3, APBB1, APC2, AQP1,
AQP7, ARF1, ARHGAP32, ARHGDIA, ARHGEF2, ARID5B, ARL4D, ASAP3, ASIC2, ATF4, ATG10, ATG9A, ATP2C1, ATP5MJ, ATP6V1D, ATP8A1, ATXN2L, B3GALT2, B9D2, BAHCC1, BCLAF1, BGN, BICC1, BIN1, BLZF1,
BTBD3, BTC, BTN2A2, C11orf71, C2, CACNG4, CACNG5, CADM1, CALM1, CALU, CARMIL1, CARTPT, CBS, CCDC106, CCDC59, CCDC92, CCL11, CCNG2, CD36, CD6, CD84, CDC23, CDC40, CDC42EP4, CDK13,
CDK19, CDKN2D, CEBPD, CENPS, CEP131, CEP72, CFLAR, CHD8, CHMP6, CHP2, CHRNA3, CHRNA4, CHRNA9, CHST3, CIZ1, CLDN7, CLEC7A, CLN8, CNPY2, COL4A3, CPN2, CPNE6, CREB1, CREBL2, CTDP1,
CTDSP1, CTNS, CTTN, CUL5, CYP3A43, DCHS1, DCK, DDR1, DDX31, DEPDC5, DGCR11, DPP6, DPY19L2P2, DRAM1, EDN2, EHMT1, EIF3M, EIF5A, ESRRA, ESS2, F11R, FAIM, FAM149B1, FAM193A, FAM89B,
FCGR2C, FGF2, FGF5, FNDC4, GGA1, GH1, GINS4, GPATCH4, GPC1, GPR65, GRN, GTF2E2, GYPA, H2BC8, HCN2, HEBP1, HLA-DMA, HOMER2, HPX, HSPG2, IHH, INPP1, KCTD5, KIAA0753, KNL1,
KNOP1, KXD1, LAMB4, LAMP5, LCOR, MAPKAPK2, ME2, MYO10, NALF2, NOP14-AS1, NOSIP, NOTCH1, NPAT, NQO2, OGFRL1, OR2S2, PLP1, PLSCR2, POP4, PPARG, PRCP, PSMC4, PSMD9, PTGES, PTPN1,
PXN, R3HDM4, RENBP, REX1BD, RFC2, RFX5, RITA1, SH3BP5, SKIC2, SKP1, SLC19A4P, SLC25A5, SLC29A1, SLC5A6, SLCO5A1, SMNDC1, SNHG20, SPAG7, TJP1, TMCO1, TMEM109, TMEM255A, TP53BP2, UBE3C, UTP25,
XBP1, YJU2, ZNF839, ZNF93, ZNHIT1, ZPBP, ZRSR2, ZYX
